Organism: Homo sapiens
Source: DSigDB
Evidence: expression signature from Connectivity Map microarrays

Up in MCF7 cells (3):
CYP1A1, TIPARP, CYP1B1

Compound: phenanthridinone
